Organism: Homo sapiens
Source: Harmonizome dataset Tahoe Therapeutics Tahoe 100M Perturbation Atlas
Set type: drug perturbation
Association: gene-drug perturbation associations by differential expression of gene following drug perturbation
Measurement: gene expression by RNA-seq

Increased expression (100):
- TFPI2 (tissue factor pathway inhibitor 2)
- AKAP12 (A-kinase anchoring protein 12)
- KPNA4 (karyopherin subunit alpha 4)
- TM4SF1 (transmembrane 4 L six family member 1)
- ELL2 (elongation factor for RNA polymerase II 2)
- MDGA2 (MAM domain containing glycosylphosphatidylinositol anchor 2)
- SLC2A3 (solute carrier family 2 member 3)
- ERRFI1 (ERBB receptor feedback inhibitor 1)
- NPM1 (nucleophosmin 1)
- UBC (ubiquitin C)
- RPS27A (ribosomal protein S27a)
- MCL1 (MCL1 apoptosis regulator, BCL2 family member)
- IFI6 (interferon alpha inducible protein 6)
- TMEM41B (transmembrane protein 41B)
- ZSWIM6 (zinc finger SWIM-type containing 6)
- DNAJA1 (DnaJ heat shock protein family (Hsp40) member A1)
- TPT1 (tumor protein, translationally-controlled 1)
- HSPA8 (heat shock protein family A (Hsp70) member 8)
- RPL37A (ribosomal protein L37a)
- YBX3 (Y-box binding protein 3)
- OGA (O-GlcNAcase)
- DDX5 (DEAD-box helicase 5)
- RPL4 (ribosomal protein L4)
- PARP14 (poly(ADP-ribose) polymerase family member 14)
- RPS12 (ribosomal protein S12)
- RPS8 (ribosomal protein S8)
- RPS3 (ribosomal protein S3)
- HSP90AB1 (heat shock protein 90 alpha family class B member 1)
- ACTG1 (actin gamma 1)
- SLC4A7 (solute carrier family 4 member 7)
- ATP1B3 (ATPase Na+/K+ transporting subunit beta 3)
- NIPBL (NIPBL cohesin loading factor)
- CTTN (cortactin)
- RPS29 (ribosomal protein S29)
- DNAJC5 (DnaJ heat shock protein family (Hsp40) member C5)
- HSPH1 (heat shock protein family H (Hsp110) member 1)
- PRKCE (protein kinase C epsilon)
- GBE1 (1,4-alpha-glucan branching enzyme 1)
- SNAP25 (synaptosome associated protein 25)
- HOMER1 (homer scaffold protein 1)
- RPL37 (ribosomal protein L37)
- PPME1 (protein phosphatase methylesterase 1)
- RPS2 (ribosomal protein S2)
- MYO10 (myosin X)
- MARCHF4 (membrane associated ring-CH-type finger 4)
- IER3 (immediate early response 3)
- KDM3A (lysine demethylase 3A)
- NR4A2 (nuclear receptor subfamily 4 group A member 2)
- AGFG1 (ArfGAP with FG repeats 1)
- DENR (density regulated re-initiation and release factor)
- MYPN (myopalladin)
- HLA-B (major histocompatibility complex, class I, B)
- CAVIN1 (caveolae associated protein 1)
- RPS10 (ribosomal protein S10)
- MYL12B (myosin light chain 12B)
- EIF3A (eukaryotic translation initiation factor 3 subunit A)
- NR4A3 (nuclear receptor subfamily 4 group A member 3)
- EIF4G3 (eukaryotic translation initiation factor 4 gamma 3)
- IPO7 (importin 7)
- MAP4K4 (mitogen-activated protein kinase kinase kinase kinase 4)
- RPL27 (ribosomal protein L27)
- CSNK1A1 (casein kinase 1 alpha 1)
- PCDH7 (protocadherin 7)
- HNRNPH1 (heterogeneous nuclear ribonucleoprotein H1)
- RPLP1 (ribosomal protein lateral stalk subunit P1)
- RPL23 (ribosomal protein L23)
- FMNL2 (formin like 2)
- NAMPT (nicotinamide phosphoribosyltransferase)
- RPL26 (ribosomal protein L26)
- RPL12 (ribosomal protein L12)
- KDM7A (lysine demethylase 7A)
- PDE4B (phosphodiesterase 4B)
- APLP2 (amyloid beta precursor like protein 2)
- BIRC3 (baculoviral IAP repeat containing 3)
- ATP11A (ATPase phospholipid transporting 11A)
- NRG1 (neuregulin 1)
- DCBLD2 (discoidin, CUB and LCCL domain containing 2)
- CALM2 (calmodulin 2)
- NFAT5 (nuclear factor of activated T cells 5)
- ETS1 (ETS proto-oncogene 1, transcription factor)
- RPS17 (ribosomal protein S17)
- HSP90AA1 (heat shock protein 90 alpha family class A member 1)
- ITGB1 (integrin subunit beta 1)
- RACK1 (receptor for activated C kinase 1)
- RPL9 (ribosomal protein L9)
- PRDX1 (peroxiredoxin 1)
- CHIC2 (cysteine rich hydrophobic domain 2)
- DDAH1 (dimethylarginine dimethylaminohydrolase 1)
- TUSC3 (tumor suppressor candidate 3)
- TUBB4B (tubulin beta 4B class IVb)
- PPM1B (protein phosphatase, Mg2+/Mn2+ dependent 1B)
- TCIM (transcriptional and immune response regulator)
- VCP (valosin containing protein)
- NAP1L1 (nucleosome assembly protein 1 like 1)
- PGK1 (phosphoglycerate kinase 1)
- PTP4A1 (protein tyrosine phosphatase 4A1)
- CCSER1 (coiled-coil serine rich protein 1)
- SQSTM1 (sequestosome 1)
- EHD4 (EH domain containing 4)
- RTN4 (reticulon 4)

Decreased expression (100):
- RAD51B (RAD51 paralog B)
- PABPC1 (poly(A) binding protein cytoplasmic 1)
- GAPDH (glyceraldehyde-3-phosphate dehydrogenase)
- EGR1 (early growth response 1)
- ZCCHC7 (zinc finger CCHC-type containing 7)
- HSP90B1 (heat shock protein 90 beta family member 1)
- BBX (BBX high mobility group box domain containing)
- ASH1L (ASH1 like histone lysine methyltransferase)
- EXOC4 (exocyst complex component 4)
- VIM (vimentin)
- ZBTB20 (zinc finger and BTB domain containing 20)
- KDM2A (lysine demethylase 2A)
- SBF2 (SET binding factor 2)
- TANC2 (tetratricopeptide repeat, ankyrin repeat and coiled-coil containing 2)
- ITPR2 (inositol 1,4,5-trisphosphate receptor type 2)
- BIRC6 (baculoviral IAP repeat containing 6)
- TPI1 (triosephosphate isomerase 1)
- RERE (arginine-glutamic acid dipeptide repeats)
- COPA (coat protein complex I subunit alpha)
- SMC4 (structural maintenance of chromosomes 4)
- TBC1D5 (TBC1 domain family member 5)
- EGFR (epidermal growth factor receptor)
- TOP2A (DNA topoisomerase II alpha)
- PFN1 (profilin 1)
- UBE2H (ubiquitin conjugating enzyme E2 H)
- RSF1 (remodeling and spacing factor 1)
- SMAD3 (SMAD family member 3)
- KMT2A (lysine methyltransferase 2A)
- TAS2R14 (taste 2 receptor member 14)
- ERO1A (endoplasmic reticulum oxidoreductase 1 alpha)
- MTHFD1L (methylenetetrahydrofolate dehydrogenase (NADP+ dependent) 1 like)
- LRPPRC (leucine rich pentatricopeptide repeat containing)
- EEF2 (eukaryotic translation elongation factor 2)
- SRRM2 (serine/arginine repetitive matrix 2)
- IMMP2L (inner mitochondrial membrane peptidase subunit 2)
- TRIO (trio Rho guanine nucleotide exchange factor)
- ZNF292 (zinc finger protein 292)
- BABAM2 (BRISC and BRCA1 A complex member 2)
- SENP6 (SUMO specific peptidase 6)
- PTMA (prothymosin alpha)
- CSDE1 (cold shock domain containing E1)
- GATAD2B (GATA zinc finger domain containing 2B)
- POTEF (POTE ankyrin domain family member F)
- SETD5 (SET domain containing 5)
- IGF2 (insulin like growth factor 2)
- PRKDC (protein kinase, DNA-activated, catalytic subunit)
- WASF2 (WASP family member 2)
- RBPJ (recombination signal binding protein for immunoglobulin kappa J region)
- PTK2 (protein tyrosine kinase 2)
- NF1 (neurofibromin 1)
- USP34 (ubiquitin specific peptidase 34)
- PHF21A (PHD finger protein 21A)
- TNRC6B (trinucleotide repeat containing adaptor 6B)
- EHBP1 (EH domain binding protein 1)
- ACTR2 (actin related protein 2)
- HSPA5 (heat shock protein family A (Hsp70) member 5)
- KCNQ5 (potassium voltage-gated channel subfamily Q member 5)
- LMAN1 (lectin, mannose binding 1)
- BCAS3 (BCAS3 microtubule associated cell migration factor)
- ATXN1 (ataxin 1)
- ARID2 (AT-rich interaction domain 2)
- ERC1 (ELKS/RAB6-interacting/CAST family member 1)
- ATXN2 (ataxin 2)
- TMBIM6 (transmembrane BAX inhibitor motif containing 6)
- CANX (calnexin)
- MKLN1 (muskelin 1)
- MON2 (MON2 regulator of endosome-to-Golgi trafficking)
- NCOR1 (nuclear receptor corepressor 1)
- MKI67 (marker of proliferation Ki-67)
- SHANK2 (SH3 and multiple ankyrin repeat domains 2)
- CAPZA1 (capping actin protein of muscle Z-line subunit alpha 1)
- GOLGA4 (golgin A4)
- PHF20 (PHD finger protein 20)
- PHLDB2 (pleckstrin homology like domain family B member 2)
- HMGA1 (high mobility group AT-hook 1)
- ZNF207 (zinc finger protein 207)
- CENPF (centromere protein F)
- PHLDA1 (pleckstrin homology like domain family A member 1)
- FCHSD2 (FCH and double SH3 domains 2)
- EML4 (EMAP like 4)
- SBNO1 (strawberry notch homolog 1)
- SRBD1 (S1 RNA binding domain 1)
- PATJ (PATJ crumbs cell polarity complex component)
- HDGF (heparin binding growth factor)
- ASXL2 (ASXL transcriptional regulator 2)
- BAZ2A (bromodomain adjacent to zinc finger domain 2A)
- NUCKS1 (nuclear casein kinase and cyclin dependent kinase substrate 1)
- POLR2A (RNA polymerase II subunit A)
- DENND5B (DENN domain containing 5B)
- ATRX (ATRX chromatin remodeler)
- HMGA2 (high mobility group AT-hook 2)
- ANKRD17 (ankyrin repeat domain 17)
- CBX5 (chromobox 5)
- LDHA (lactate dehydrogenase A)
- TXNRD1 (thioredoxin reductase 1)
- SRGAP1 (SLIT-ROBO Rho GTPase activating protein 1)
- GNAS (GNAS complex locus)
- DENND1A (DENN domain containing 1A)
- RNF213 (ring finger protein 213)
- BPTF (bromodomain PHD finger transcription factor)

Gene list: Bergenin_NCI-H23
Bergenin perturbation in NCI-H23 cell line (Tahoe Therapeutics)
